Genes Changed By 1.0 Mg/Kg PDE10A Inhibitor In Striatum Of HdhQ175 Mice GSE89505
Homo sapiens, Enrichr library HDSigDB Human 2021

Study: GSE89505
Set type: gene signatures collected for Huntington's disease research
Resource: https://www.hdinhd.org/

Genes (158):
ACMSD, ACSBG2, ACTRT3, ADRB1, AFM, AGER, AMIGO3, AOX2P, ARC, ART1, ASB10, ASB14, AVIL, BATF3, BCL2L15, BCL3, BHLHE40, BTNL2, CALHM3, CATSPERT, CBX8, CCDC188, CCL18, CCL3, CCL3L1,
CCL3L3, CD300LD, CD300LF, CDC34, CDIPTOSP, CISH, CLRN3, COX7B2, CSNK2A2IP, CSRNP1, CYP2D6, CYP2D7, DEPP1, DMTF1, DNAJB5, DUSP1, DUSP2, DUSP5, DUSP6, ECI2, EEF1AKMT3, EGR1, EGR2, EGR3, EGR4,
FOS, FOSL2, FRK, FSCN2, GADD45B, GPR19, GPR3, GPR6, HAND1, HIC1, HNF1A, HOXA1, HOXC13, HSD3B1, HSD3B2, HTR4, ICOS, IRS2, JUNB, KCNK7, KDF1, KDM6B, KLF10, KLF14, KLRB1,
LCN2, LIPH, LOXHD1, LRRC26, LTB4R2, LYZ, MAP3K7CL, MAT1A, MIDN, MNDA, MNT, MUC1, NAB2, NFKBID, NPB, NPY2R, NR4A1, NRN1L, NRTN, NUP50, OR10H1, OR10H2, OR10H5, PDILT, PER1,
PER2, PHLDA1, PLAAT5, PLK3, PMIS2, PNMT, PRND, PTPRCAP, PWWP4, PYHIN1, QPRT, RAB44, RAD51AP2, RASEF, RCVRN, REL, RNF17, RPS13, SAMD13, SCN4A, SCTR, SERTAD1, SIK1, SLC10A1, SLC16A8,
SLC22A2, SLC25A25, SLC30A8, SLC5A4, SLC9A3, SPAG6, SPATA2L, SPATA31F1, SPATA31F2P, SPP2, STK40, STKLD1, STX11, SUCNR1, TAFA3, TAS1R2, TIPARP, TLR8, TMCO5A, TMCO5B, TMEM139, TMEM184A, TOPORSLP, TRAV30, TRAV34,
TRAV8-1, TRAV8-3, TRPM1, TTC39DP, USP44, VGF, YJEFN3, ZFP57
